Organism: Homo sapiens
Source: Enrichr library Proteomics Drug Atlas 2023
Set type: proteins whose abundance changes after treatment with a compound
Resource: https://www.nature.com/articles/s41587-022-01539-0

Up-regulated or higher (144):
CPA4, RPGR, CERK, UBR7, CRCP, TRIB1, ITGB4, MRPS11, AEN, MMADHC, ODC1, TMC6, TCTN3, TTLL4, LMX1B, TRAK2, TP73, RABAC1, HIPK1, CDK2AP1, GPX4, DNAL4, RGS12, ALPK3, PRELID3B,
SASH1, ACP6, MCPH1, DEDD2, TRMO, SMTN, PHLDA3, FLCN, CDKN1A, AHR, FAM171B, DCLRE1B, ITGA1, TOP1MT, TSPAN5, MT1X, PROSER3, GTF3C6, H1-4, KDM4D, FANCE, VIM, GPATCH2L, SLC25A39, CCDC167,
VAV1, COX15, MFAP3L, LENG9, PLIN2, DRC4, BRD10, TMEM248, ACTR3B, PTBP2, RNF115, UBE2S, CKM, SNRK, RPL11, LRFN1, NDE1, TLE1, ADIPOR1, AREG, ARHGEF4, PABPC1, MT1E, SELENOW, PKLR,
DEPTOR, VMA22, TNS4, ASB13, ABCD4, RCOR1, ARHGAP39, H1-3, TINAGL1, DDB2, LIME1, ZBTB17, SCNM1, DGKD, TNFRSF6B, NRP1, RPP25, KLF4, DKK1, ZNF664, MAST1, MLX, ZNF436, TAF9B, CYP24A1,
LPIN2, PLEKHA6, ZBED5, H3C1, CYP4V2, JADE2, ZIC2, ADAM19, CORO2B, PLAUR, MT2A, MT1F, NDEL1, STMN3, EPB41L1, H1-0, UPP1, KDM4C, AXIN1, XRCC2, HEXIM2, LAMC2, XBP1, TRIP12, FAU,
KLK7, CYP51A1, ZNF669, ESYT2, CST6, ASAP2, TIGD5, FAM219B, MZT2B, RASA4, WDR24, TRAF3, NT5E, UBTD1, TASP1, MAGI1, H1-2, CYBA, IGF1R

Down-regulated or lower (149):
RGS19, RNF220, LGALSL, ZNF440, FBXO33, TPM4, BDH2, FAM241B, OSER1, SAT2, ANGPTL4, MYL3, NCAM1, POMP, SREBF2, HMGCS1, SHANK2, ARL6IP6, CCT6B, ZBTB12, VWA3B, ATXN2, RNF17, ZNF484, FZR1,
ALMS1, SERINC5, LRRK1, VSIR, LPIN1, DAPK2, SAMD8, SQLE, DHRS3, PHF1, ZNF808, ARL4A, OSGIN1, ITGA7, MED10, FN1, SUCO, KIAA0513, MYL6, FAM177A1, OSMR, CXXC5, ALDH1A3, NDFIP2, RHBDF1,
ZNF503, MCEE, NUP62, RAP1GAP, LRRC45, NFKBIA, ELF3, PEX19, PACS2, NUCB1, HSBP1, MSMO1, ELL3, CIB1, UBE2L6, MRC2, TTC39A, AVEN, GLI2, GGACT, SLC39A4, PIWIL2, DCLRE1C, UNC93B1, RAB40C,
ADGRF1, CALD1, LAMB2, MCL1, MPV17, LYSMD3, GALNT5, FGGY, IFIT1, RASSF2, PHLPP1, HACE1, HGH1, CEMIP, CDC26, IDI1, GRAMD2B, ERICH5, HMGCR, CORO2A, CTDNEP1, RNF19A, FBXO3, SLC26A11, LZTS1,
CNTN1, TCP11L1, PFKFB4, SLC27A3, ABHD3, PTPRS, GCSH, TMEM64, KSR2, FBXW2, SNCA, PDGFA, TYRO3, PLAAT3, TET2, FGB, DESI2, AP5S1, ADCY9, CDK6, SC5D, COMMD3, UNKL, DGAT1, PGRMC1,
YAP1, LRP6, TECPR2, C5, FCHO1, STARD4, SCAPER, FGFBP1, LIMCH1, NME6, UBE2G2, PER2, FDFT1, ERC2, CYP1A1, CCAR2, SEC14L1, FN3K, ENPP1, POLR2J, RPGRIP1L, ATP8B1, MED19, CCDC73

Set: RWJ 50271
